Organism: Homo sapiens
Source: Enrichr library LINCS L1000 Chem Pert
Set type: genes differentially expressed after treatment with a drug or compound
Resource: https://clue.io/

Up-regulated or higher (42):
- H2BC12L (H2B clustered histone 12 like)
- SAT1 (spermidine/spermine N1-acetyltransferase 1)
- ACKR3 (atypical chemokine receptor 3)
- CTH (cystathionine gamma-lyase)
- GPNMB (glycoprotein nmb)
- TUFT1 (tuftelin 1)
- MAP7 (microtubule associated protein 7)
- HK1 (hexokinase 1)
- NDNF (neuron derived neurotrophic factor)
- H2AZ2 (H2A.Z variant histone 2)
- ODC1 (ornithine decarboxylase 1)
- CCDC85B (coiled-coil domain containing 85B)
- AKR7A2 (aldo-keto reductase family 7 member A2)
- FZD7 (frizzled class receptor 7)
- UGT2B17 (UDP glucuronosyltransferase family 2 member B17)
- MYO1B (myosin IB)
- F3 (coagulation factor III, tissue factor)
- MAP4K4 (mitogen-activated protein kinase kinase kinase kinase 4)
- DHCR7 (7-dehydrocholesterol reductase)
- H2BC12 (H2B clustered histone 12)
- H2BC6 (H2B clustered histone 6)
- SUN1 (Sad1 and UNC84 domain containing 1)
- KRT5 (keratin 5)
- CREG1 (cellular repressor of E1A stimulated genes 1)
- H2BC7 (H2B clustered histone 7)
- NMU (neuromedin U)
- MYCBP2 (MYC binding protein 2)
- H2BC9 (H2B clustered histone 9)
- ALDOC (aldolase, fructose-bisphosphate C)
- OSR2 (odd-skipped related transciption factor 2)
- GADD45B (growth arrest and DNA damage inducible beta)
- ADI1 (acireductone dioxygenase 1)
- IL13RA2 (interleukin 13 receptor subunit alpha 2)
- TFRC (transferrin receptor)
- HLA-DQA1 (major histocompatibility complex, class II, DQ alpha 1)
- PODXL (podocalyxin like)
- H1-2 (H1.2 linker histone, cluster member)
- CXADR (CXADR cell adhesion molecule)
- FZD10 (frizzled class receptor 10)
- TOB1 (transducer of ERBB2, 1)
- H2AC6 (H2A clustered histone 6)
- PABPC4 (poly(A) binding protein cytoplasmic 4)

Down-regulated or lower (97):
- ABCC4 (ATP binding cassette subfamily C member 4 (PEL blood group))
- ALDH3A1 (aldehyde dehydrogenase 3 family member A1)
- ARL4C (ARF like GTPase 4C)
- ARL6IP5 (ARF like GTPase 6 interacting protein 5)
- BICC1 (BicC family RNA binding protein 1)
- BMP2 (bone morphogenetic protein 2)
- C5 (complement C5)
- CA12 (carbonic anhydrase 12)
- CAMK2N1 (calcium/calmodulin dependent protein kinase II inhibitor 1)
- CBR3 (carbonyl reductase 3)
- CCL2 (C-C motif chemokine ligand 2)
- CCND2 (cyclin D2)
- CEACAM6 (CEA cell adhesion molecule 6)
- CFLAR (CASP8 and FADD like apoptosis regulator)
- CLEC11A (C-type lectin domain containing 11A)
- COL4A1 (collagen type IV alpha 1 chain)
- COL4A2 (collagen type IV alpha 2 chain)
- CP (ceruloplasmin)
- CRIM1 (cysteine rich transmembrane BMP regulator 1)
- CRYZ (crystallin zeta)
- CST1 (cystatin SN)
- CXCL5 (C-X-C motif chemokine ligand 5)
- CXCL6 (C-X-C motif chemokine ligand 6)
- CXCL8 (C-X-C motif chemokine ligand 8)
- DEFB1 (defensin beta 1)
- DKK1 (dickkopf Wnt signaling pathway inhibitor 1)
- EDN1 (endothelin 1)
- EMP3 (epithelial membrane protein 3 (MAM blood group))
- F2RL1 (F2R like trypsin receptor 1)
- FGB (fibrinogen beta chain)
- FGG (fibrinogen gamma chain)
- FXYD2 (FXYD domain containing ion transport regulator 2)
- GCNT3 (glucosaminyl (N-acetyl) transferase 3, mucin type)
- GDF15 (growth differentiation factor 15)
- GLRX (glutaredoxin)
- GULP1 (GULP PTB domain containing engulfment adaptor 1)
- HBB (hemoglobin subunit beta)
- HMOX1 (heme oxygenase 1)
- HOPX (HOP homeobox)
- HOXA5 (homeobox A5)
- HOXB2 (homeobox B2)
- HOXB7 (homeobox B7)
- HPGD (15-hydroxyprostaglandin dehydrogenase)
- IFI16 (interferon gamma inducible protein 16)
- IGF2BP3 (insulin like growth factor 2 mRNA binding protein 3)
- IGFBP3 (insulin like growth factor binding protein 3)
- IGFBP4 (insulin like growth factor binding protein 4)
- IL32 (interleukin 32)
- JADE2 (jade family PHD finger 2)
- KCNJ16 (potassium inwardly rectifying channel subfamily J member 16)
- KRT19 (keratin 19)
- LY6E (lymphocyte antigen 6 family member E)
- MLPH (melanophilin)
- MMP7 (matrix metallopeptidase 7)
- NETO2 (neuropilin and tolloid like 2)
- NIBAN1 (niban apoptosis regulator 1)
- NNMT (nicotinamide N-methyltransferase)
- NPTX1 (neuronal pentraxin 1)
- NR0B1 (nuclear receptor subfamily 0 group B member 1)
- NRP1 (neuropilin 1)
- NTS (neurotensin)
- OLFML3 (olfactomedin like 3)
- PDZK1 (PDZ domain containing 1)
- PDZK1IP1 (PDZK1 interacting protein 1)
- PLAAT3 (phospholipase A and acyltransferase 3)
- PLAAT4 (phospholipase A and acyltransferase 4)
- PNMA2 (PNMA family member 2)
- PPARG (peroxisome proliferator activated receptor gamma)
- PRSS23 (serine protease 23)
- PTGS2 (prostaglandin-endoperoxide synthase 2)
- PYCR1 (pyrroline-5-carboxylate reductase 1)
- QPRT (quinolinate phosphoribosyltransferase)
- RAP1GAP (RAP1 GTPase activating protein)
- RASGRP1 (RAS guanyl releasing protein 1)
- RBMS1 (RNA binding motif single stranded interacting protein 1)
- RBPMS (RNA binding protein, mRNA processing factor)
- RGS2 (regulator of G protein signaling 2)
- RHOBTB1 (Rho related BTB domain containing 1)
- SERPINA1 (serpin family A member 1)
- SEZ6L2 (seizure related 6 homolog like 2)
- SLC4A4 (solute carrier family 4 member 4)
- SNAP25 (synaptosome associated protein 25)
- ST3GAL5 (ST3 beta-galactoside alpha-2,3-sialyltransferase 5)
- STAT6 (signal transducer and activator of transcription 6)
- STEAP1 (STEAP family member 1)
- TFPI (tissue factor pathway inhibitor)
- TFPI2 (tissue factor pathway inhibitor 2)
- TLE2 (TLE family member 2, transcriptional corepressor)
- TNFAIP6 (TNF alpha induced protein 6)
- TNFAIP8 (TNF alpha induced protein 8)
- TPM1 (tropomyosin 1)
- TPM4 (tropomyosin 4)
- TRAM1 (translocation associated membrane protein 1)
- UGT2B28 (UDP glucuronosyltransferase family 2 member B28)
- VCAN (versican)
- ZBTB16 (zinc finger and BTB domain containing 16)
- ZMYND8 (zinc finger MYND-type containing 8)

Set: LJP008 A549 24H-PFI-1-10
